# LJP006 HCC515 24H-canertinib-0.37

Organism: Homo sapiens
Source: Enrichr library LINCS L1000 Chem Pert
Set type: genes differentially expressed after treatment with a drug or compound
Resource: https://clue.io/

Up-regulated or higher (84):
FBLN1 TNFAIP6 KCNJ16 CP TMT1A SLC16A4 VTCN1 CAPN1 C5 SCNN1A MAOA GPX2 HMOX1 GLUL RARRES1 EGFL6 MUC1 PLPP1 TRIM29 ZNF91 ABAT FLRT3 H2AC6 GJA1 CAT
NEFL NEU1 SELENOP SLC6A14 CPD IFIT1 AGT AKR1C3 LXN IRF9 KRT19 EMP2 SEL1L3 FGB TNFSF10 TACSTD2 SERPINA1 TPP1 BEX3 ASS1 MYL9 OXA1L S100A9 IGFBP7 CX3CR1
HSPB8 SELENBP1 ANXA4 PDZK1 HSPA1A NEAT1 CFB RAB31 CLU TTC39A KRT23 NEFM HMGCS1 THY1 DAB2 CYP1B1 UGDH ARMCX6 NUPR1 PDZK1IP1 SLC3A1 AKR1C2 BCL3 ACTA2 FGA
TCEAL9 SLC15A2 ZIC1 DEFB1 LCN2 MME S100A8 LAMP2 MAGED2

Down-regulated or lower (39):
- MAP1B (microtubule associated protein 1B)
- CCND1 (cyclin D1)
- SACS (sacsin molecular chaperone)
- MAFF (MAF bZIP transcription factor F)
- PRKAR2B (protein kinase cAMP-dependent type II regulatory subunit beta)
- HLA-DRA (major histocompatibility complex, class II, DR alpha)
- PRKCH (protein kinase C eta)
- IGFBP2 (insulin like growth factor binding protein 2)
- SFRP1 (secreted frizzled related protein 1)
- DUSP6 (dual specificity phosphatase 6)
- PMAIP1 (phorbol-12-myristate-13-acetate-induced protein 1)
- ENO2 (enolase 2)
- HMGA1 (high mobility group AT-hook 1)
- DPYSL2 (dihydropyrimidinase like 2)
- NIBAN1 (niban apoptosis regulator 1)
- MALL (mal, T cell differentiation protein like)
- MELK (maternal embryonic leucine zipper kinase)
- PMP22 (peripheral myelin protein 22)
- FABP4 (fatty acid binding protein 4)
- MAD2L1 (mitotic arrest deficient 2 like 1)
- GOLT1B (golgi transport 1B)
- CCL19 (C-C motif chemokine ligand 19)
- CAVIN1 (caveolae associated protein 1)
- PDE2A (phosphodiesterase 2A)
- ETV1 (ETS variant transcription factor 1)
- TIAM1 (TIAM Rac1 associated GEF 1)
- IER3 (immediate early response 3)
- KIF14 (kinesin family member 14)
- TMEM158 (transmembrane protein 158)
- SPRY2 (sprouty RTK signaling antagonist 2)
- CCP110 (centriolar coiled-coil protein 110)
- ETV5 (ETS variant transcription factor 5)
- RAD51C (RAD51 paralog C)
- SLC43A3 (solute carrier family 43 member 3)
- GREM1 (gremlin 1, DAN family BMP antagonist)
- SERPINE2 (serpin family E member 2)
- EIF5A (eukaryotic translation initiation factor 5A)
- PRSS3 (serine protease 3)
- CTNNAL1 (catenin alpha like 1)
